Neratinib (maleate)_A498
Homo sapiens, Harmonizome dataset Tahoe Therapeutics Tahoe 100M Perturbation Atlas

Neratinib (maleate) perturbation in A498 cell line (Tahoe Therapeutics)

Set type: drug perturbation
Association: gene-drug perturbation associations by differential expression of gene following drug perturbation
Measurement: gene expression by RNA-seq

Increased expression (100):
GPC6, IMMP2L, SCD, KCNMA1, ASPH, TXNRD1, TUSC3, NFIB, HDAC9, SMAD3, EXOC4, EFNA5, ZFP36L1, PBX1, NFE2L1, NAV2, RND3, CHST11, APP, B2M, TPM3, SKAP2, PLK2, FMNL2, ASAP1,
GLIS3, VEGFA, NSMCE2, LOXL2, TRIO, MYH9, LPP, PCBP2, PDLIM5, TBC1D5, PLIN2, RAB10, NRIP1, YWHAG, SLC35F3, MLLT3, RNF213, MGST1, PAX8, ANK2, PLOD2, SQSTM1, PHF14, EGFR, MGAT5,
TSC22D1, PBX3, PPP1R15A, IGFN1, ANKRD11, NRP2, FTL, FBXL17, PABPC1, KYNU, FNDC3B, FRMD5, SRPK2, NIBAN1, MTHFD2, CAMK2D, MSN, MAP1B, HKDC1, MBNL1, UBE2H, PSAT1, HSPA9, ZNF462, RPL3,
DNAJC5, SRGAP1, MBNL2, SET, PRRC2B, GNAQ, EHBP1, TTC28, SEPTIN9, FTH1, BAZ1B, IGF2BP3, SPIDR, ERBIN, ZBTB20, LHFPL2, SMYD3, AARS1, TGFB2, CMIP, COA1, ZNF148, FAF1, HIBADH, VPS13B

Decreased expression (100):
CXCL8, HSPA5, VIM, GAPDH, TPT1, HSP90B1, CP, MDM2, CD44, NAMPT, RRBP1, IGFBP3, SPAG9, TMSB10, RAB1A, SERPINE1, HLA-B, FRMD4A, CCL2, AKR1B1, VCAM1, TTC3, ARL6IP1, CD82, MT2A,
GLS2, ACTG1, TMEM263, HSPB1, TPST1, TFPI2, RABGEF1, ALDH1A1, ACSL4, ARF1, CADM1, CAV1, RPS24, FUS, RPL35A, ARPC2, AP2B1, CAVIN1, LMAN1, PRRC2C, DGKI, PTMA, P3H2, ANKRD33B, EXT1,
RPL34, MON2, TM4SF1, KPNB1, MARCHF6, ALCAM, ABTB2, ANLN, NUCKS1, TFPI, STAT1, GNAS, SEC24D, HIPK2, RIGI, EIF2AK3, PRRC1, FN1, DENND4A, RPS21, SRP72, INSIG1, PIK3C2A, VCAN, IL6ST,
CHCHD2, PXDN, HLA-E, TOP2A, COG6, HDLBP, HMGB1, SEPTIN7, VDAC1, GCC2, SERPINE2, PAPSS2, CKAP4, RAB2A, SPDYA, STK17A, GOLGA4, MORF4L2, SDCBP, G0S2, MMP7, BIRC3, IER3, TPM4, NAP1L1
